Indomethacin-9.6 mg/kg in Water-Rat-Liver-0.25d
Rattus norvegicus, Enrichr library DrugMatrix

Set type: genes differentially expressed in rat or human cells and tissues after a compound
Resource: https://ntp.niehs.nih.gov/drugmatrix/

Up-regulated or higher (327):
Btf3 Atp5pb Gstt3 Anapc2 Pbld1 Tst Selenow Rps3a Cdo1 Ube2g2 Nupr1 Tmem14c Psmd4 Srp68 Rpl23 Cert1 Cp Stt3b Nsun2 Dram2 Araf Bkgd Prps1 Rbp1 Lias
Babam2 Wfdc2 Rpl10 Klkb1 HSD3B Mrps7 Dnpep Apoe Nsdhl Txn1 Atp6v1c1 Osbpl9 Taldo1 Acsl4 Tcp1 Rack1 Cd14 Nrbp2 Ivns1abp Fmo1 Aadac Akr1c14 Hexa Chst10 Urod
Ibsp Pnp Cstb Gc Copz1 Ccdc47 Enpp1 Fmo5 Mrps24 Lrp1 Ccdc22 Mbd3 Apcs Cyp2e1 Sar1b G0s2 Nme3 Pigu Rheb Acox2 Usp2 Grpel1 Mcee Mrpl16 Ugdh
Serpina3c Mgat3 Bola1 Slc27a2 Pfdn1 Cept1 Tmem218 Itih4 Cdc50a Tmem256 Sephs2 Hspe1 Apoa2 Lman1 Cd302 Ubl3 Tfrc Herpud1 Mpst Vdac2 Coa5 Dapk1 Eif3g C1qbp Prodh2
C13h1orf115 Serping1 Mrps12 Pah Retsat Adh1c Marchf6 Copb2 Nipsnap1 Alcam Uxt Cd1d1 Yipf1 Larp7 Mrps23 Slc25a33 Capn15 Mrps33 Ncln Immt Cox18 Clk4 Tprg1l Fam98a Serpina11
Smad5 Mrps25 Rnase4 Cpb2 Mrfap1 Acaa2 Pemt CES5 Slc40a1 Tmed9 Gtf2h3 Kmt2b Hrg Atp6v1h Glul Ubr4 Hbs1l Tm4sf4 Dst Polg2 Acly Fahd2a Cbfb Tmt1a Rab17
Dennd5a Msmo1 Rab5if Rps20 Cyp2c6 Banf1 Pold4 Ppp1cb Rab29 F5 Xylb Rnd2 Cyp7a1 Cpt1a Larp4b Pgam1 Ufsp2 Ttc1 Gstm1 Plg Inmt Bri3 Gamt Faap24 Tmem205
Phb2 Acadm Sert1 Btbd1 Sf3b2 Ldha Selenbp1 Naxe Ppp2r5e Rpl12 Hp Rps15 Rnps1 Cox14 Rps10 Golga7 Slc22a7 Serpina3n Grn Bloc1s2 Urah Cyb5a Apoa5 Baat Dsp
Nherf1 Mcrip2 Dcxr Mat1a Sh3gl1 Hprt1 Pck1 Iars1 Tns1 Csad Sult1e1 Erlin1 Nptxr Cnppd1 Pxmp4 Ppp1r3c Pttg1ip Abhd14b Uso1 Atp1b1 Slc10a1 Hmga2 Msrb1 Slc2a2 Cyp1a2
Lars1 C1qc Stat2 Sc5d Adora3 Zfp354a Jade1 Gadd45a Ahcy Shmt2 Yipf5 Popdc2 Cggbp1 Psmb7 Npc2 Mmp2 Degs1 Ptgr1 Npm1 Tyrobp Slc37a4 Pecr Snx5 Ndufb11 Akr1d1
Anpep Mrps5 Sod1 Nlgn2 Glyatl2 Hnrnpm Macroh2a1 Tsku Cyp17a1 Pmvk Slc31a2 Cnpy3 Kgd4 Spcs3 Psma6 Pfkfb1 Fbxo9 Cavin3 Uox Stat3 Plpbp Pef1 Vps29 Tnfaip1 Psme1
Nr0b2 Slco2b1 Cideb C18h18orf32 Mrpl17 Ndufb8 Sec11a Gars1 Tacr1 Ndufa5 Ftcd Fbxo21 Hadh Atp5mc3 Zfand6 Tat RGD1564906 Eif2s1 Slc66a2 Ephx2 Rraga Psmd2 Itpa Pnpla2 Pitpnb
Tollip Scp2 Ca5a Lage3 Rmnd5a Itih3 Bsg Mtarc2 Acy1 Ehhadh Fads1 Cox19 Klf15 Rps19 Dnase1l3 Dio1 Cdv3l1 Txnip Mrps9 Wdr12 Adra1b Pcsk6 Cpn1 Rpl10a Glod5
Bet1 Pccb

Down-regulated or lower (273):
Mpc1, Cdc42, Pebp1, Selenoh, Fabp1, Fetub, Hdip1, Stmn1, Acp3, Azgp1, SULT1C1, Rpl35a, Etfb, Otc, Snrpel1, C4bpa, Arf5, Wbp1l, Vkorc1, Sult2a1, Nt5e, Rps6, Uqcrh, Net1, Atp5f1a,
Zc3h15-ps3, Swi5, Gnmt, Rps7-ps20, Mgst1, Mrpl41, Hsd17b6, Dus1l, Ndfip1, Rbm8a, Sigmar1, Zfyve21, Nedd4, Cyp3a18, Rpl6, Nme2, C3, Atp5f1c, Hsd17b2, Commd5, Aadat, Acta2, Mvk, Cisd1, Cnn3,
Hhex, Rida, Ang, As3mt, Lipc, Cmbl, Kynu, H2az2, Stac3, Mrps28, Ninj1, Snrpb, Slc38a3, Ybx1, Pc, Clta, Dpyd, Avpr1a, Proc, Zfp36l1, Gne, Upb1, Fahd1, Hmgcs1, Gdf15,
Cdh1, Psmb9, Rpl29, Chpt1, Asic3, Spp2, Cyp3a23-3a1, Prdx1, Ldhal1, Acp2, Nrep, C10h5orf15, Cyp2j3, Nop10, Hspa5, Rnf130, Aldh6a1, Unc5a, C9, Kdelr2, Psme2, Smpdl3a, Pdia4, Cmc1, Gch1,
Lamtor2, Cycs, Ndufa3, Ccl6, Osgin1, Tsc22d1, Stard10, Acat1, Rps11, Eci3, Suclg1, Psmb4, Oaf, Clpx, Tmem208, Gckr, Nudt4, Sdf2l1, Slc25a30, Isca2, Ugp2, Sorbs1, Cct2, Fah, Sdcbp,
Agt, Rpl39, Lgals8, Ebp, Aox1, Tpsb2, Selenop, Ran, Chdh, Dnajc3, Rps17, Churc1, Tmem150a, Tnfsf12, Csrp1, Apoc1, Icam1, Echdc2, Paics, Cyp2c11, Arhgef19, Psmb2, Ccdc126, Pdia5, Acsl1,
Tm9sf2, Acaa1b, Pxmp2, Ndufb7, Psmb3, Sult1a1, Manf, Ssr3, Sds, Alb, Prelid1, Fmo3, Fbp1, Cyp4f6, Fkbp1a, Mxd4, Acadvl, Hmgb1, Ivd, Adhfe1, Fyttd1, Lypla1, RGD1309362, Ndufv2, Serp1,
Rpl32, Hsbp1, Cltc, Furin, Ak2, Ces1c, Fbxw5, Fam162a, Cyp51, Psenen, Sumo3, Sec11c, Mgmt, Tgoln2, Vtn, Cd74, Tmem248, C1qa, Hsd17b10, Hypk, Ca3, Emc3, Eef1g, Adh4, Tmem176a,
Ttn, Amacr, Fgb, Eef1b2, Apoa1, Gclm, Asgr1, Cth, P4hb, LOC120101643, Tmbim6, Pts, Mrpl27, Hibadh, Rpsa, Vdac3, Insig2, Stbd1, Son, Acads, Maob, Atp5mf, Cib2, Echs1, Enpp3,
Ece1, C1s, Rps5, Os9, Atp5mc1, Dstn, Orm1, Cyp2c22, Creg1, Hao2, Comt, Sdhd, Tspan31, Pon1, Ephx1, Amfr, Pgrmc1, Ltap1, Lcat, Pdia3, Hsd17b12, Serpina3m, Sdhb, Ei24, Rps8,
Slc22a18, Fabp7, Ugt2b15, Rcl1, Gabarap, Abcb11, Cfi, Pgap6, Ddc, Adra2b, Perp, Bach1, Akap4, Sdc2, Map2k5, Desi2, Cox7b, Gjb1, Tpt1, Dgat2, Ndufs2, Enpep, Tubb4b
